Organism: Homo sapiens
Source: Harmonizome dataset NIBR DRUG-seq U2OS MoA Box Gene Expression Profiles
Set type: drug perturbation
Association: gene-drug perturbation associations by differential expression of gene following drug perturbation
Measurement: gene expression by RNA-seq

Increased expression (79):
TIMM8B, FAU, LGALS1, ELOB, NDUFA11, RPLP1, APRT, RPS9, PFDN5, RPS18, COX6B1, C12orf57, S100A9, CDC20, GSTP1, RPL35, NDUFB7, TRMT112, RPS16, S100A2, COX5B, S100A6, TMEM258, SSR4, NAA38,
UQCR11, HSPB1, NDUFB11, PSMB6, COX8A, S100A11, LSM7, COX7A2, RPL28, UBA52, BLVRB, GSTO1, RPS10, UBC, GADD45GIP1, ECI1, MRPL57, RPS19, NDUFB9, RPS15, SNRPD2, RPS5, MRPL41, CIAO2B, YIF1A,
NDUFS7, RPL18, RPLP2, RNF181, UPP1, SLC12A5, TUBB4B, POLR2L, CLDN6, EEF1D, LAMTOR4, RACK1, TIMP1, ATOX1, LAGE3, NME1, NDUFS8, UXT, RPS14, FAHD2A, IFITM3, PTRHD1, RPS26, RPL19, FABP5,
TMEM147, TIMM10, TMSB10, MIEN1

Decreased expression (4):
- TMED10 (transmembrane p24 trafficking protein 10)
- NUP160 (nucleoporin 160)
- PRNP (prion protein (Kanno blood group))
- FYTTD1 (forty-two-three domain containing 1)

Gene list: AB-31-VZ28_0.1uM
Dose=0.1uM, Trifluoperazine, Dopamine D2 Antagonists;Nav1.4 (SkM1) Sodium Channel Blockers;Nav1.7 ( PN1/hNE-Na) Sodium Channel Blockers targeting DRD2, S100A4, SCN4A, SCN9A (Novartis, 5566)
Link: https://pubchem.ncbi.nlm.nih.gov/compound/5566
